Organism: Homo sapiens
Source: Harmonizome dataset LINCS L1000 CMAP Chemical Perturbation Consensus Signatures
Set type: small molecule perturbation
Association: gene-small molecule associations by differential expression of gene following small molecule perturbation
Measurement: gene expression by L1000 assay

Increased expression (298):
PPP4C PEPD KANK3 SPTB CCDC85B G0S2 TWF2 PDE9A ANKRD2 HNF4A SPIDR KCNIP2 APOA4 WSB1 MRPL12 TMEM106B GPR37L1 USP14 CHRNG PSMD13 MOSPD3 CAMK1 DEXI LSM12 TIPRL
SLC12A4 PYCR3 EEF1AKMT2 ZNF768 SLC25A11 OR10H1 MTF2 METRN TFAM GNA11 BMERB1 MAP1LC3C B4GALT7 GAMT PLLP MPG SLC52A1 CD79B PCDHGA10 ELAC1 SREK1IP1 PRMT7 POLL PHKG1 CHST12
OPRL1 MYO15A TMSB4Y PAX2 MXRA7 RAB31 STUB1 SLC6A11 RASGRP2 IL12RB1 TIMM17A MYBPC3 REM1 THEM6 CSNK1G2 UEVLD TSSC4 ADAM9 PLCH2 KRAS HRH2 SLC27A5 GAS8-AS1 BTN2A3P CYC1
NOVA2 CORT SASH3 PKLR ICOSLG RNF170 EPN2 ARL6IP4 NECAB3 NFAT5 ATP5MC1 CLDN5 TRPC2 MPI GFER OR2H1 DYRK1B MRAS RMDN1 LSM7 DES ETV3 JMJD4 CCZ1B OSGEPL1
BARX2 KCNQ3 KLF5 MATN1 EPHA1 DFFA B9D1 MAPRE3 GEMIN6 ANXA4 NFKBIA CDH22 LST1 DNAH17 UBE2N CXCL5 NABP2 HCFC1R1 FBXL8 PPARA ZNF91 WASL POU3F4 CCL21 PDLIM2
LRRC40 IFNGR1 RAPGEF1 PPP1CB ADORA1 ESF1 NTM S1PR4 SIGLEC15 ZNF593 PLEKHF1 GRAP2 NSMF NOP14-AS1 TSR3 CR2 ZMYND10 NCR3 CCDC57 TEX13B FPGS CLSTN3 POU3F2 OXT CORO2A
MRPS15 TRIM31 FASTKD4 MROH7 MRTO4 MRPL20 PHF7 CACNG5 ZNF576 GMCL1 DDX51 TPM1 BIN1 NNMT ALPI GRTP1 TNFRSF10C CD300A CLDN3 PTGES2 ENDOD1 SLC6A20 SPEF1 TARS2 NUBP2
PFDN6 KAZN PTPRCAP CUEDC2 STK11 CAV3 PXDC1 CDK10 HS6ST1 SPAG8 PSPN FAM131A TMPRSS6 KIF3A CYP2W1 ZNF12 SNN BET1L GOLIM4 PLEKHO1 KIFC3 NTS ANKRD53 ARF5 TLE5
RSRC1 P2RX3 HYAL2 SNTG2 UGCG EPHA4 ADGRF1 CACNA1G ARHGAP4 TNFSF14 CDX4 RFX2 MYL6B FMO2 POM121 GLRA2 AP1S1 SNRPD1 FAM216A C1orf54 ZDHHC24 MACROD1 RAP2A PCYT2 CNTFR
GPR135 SEMA6B CAMKK2 LRP6 GOLGA7 AKAP4 RAB40C RB1 MATK PAOX NCOA3 TMEM259 NIP7 OVOL1 TIMM50 ASIC4 KCNJ9 FGF6 NR1D2 CIAO2B TGIF2 SIPA1 FZR1 BTBD1 PCDHB12
ZNF428 ADGRB1 GABRD SSTR5 IL3RA IBA57 KLHL27 NAA15 GATC CXCL8 CD1C NEK11 TMEM80 CENPX GPR20 TEAD1 GABRA1 GPR35 ZSWIM1 TJP3 MRPL28 ABHD11 HEMK1 KCNF1 RHBG
CYTH3 IL9R SLC39A1 LGALS1 BTBD2 TMEM121 GRM1 TMEM260 CLCF1 OBSCN CPPED1 RFK VASP ABCC3 GSS HS1BP3 GET1 SLC25A30 PDE6G APOBEC3F DNAAF11 CDH18 TIMM13

Decreased expression (311):
RBM6, IQGAP1, TRIP12, ZBTB40, KLF8, DGKE, SF3A1, ZNF227, ARHGAP1, ZC3HAV1, SON, UBA1, HNRNPU, TAPBP, ZBTB3, SEC31A, MDC1, TPR, MARS1, RNF10, PTGES3, HSD17B4, MGAM, TPP1, ADAR,
EP400, UPF2, HIVEP1, QRICH1, DAZL, DNAJA1, AFF1, PDHA1, STARD5, DROSHA, DDX17, CASC3, ANKRD55, WNK1, KDM6A, RBM5, GNRH1, MBTPS1, NPIPA1, SMC1A, ZNF638, MAN2B2, YY1AP1, GDI2, CNOT1,
DDX5, GPX5, ZNF492, SEC14L1P1, PKD1P1, KAT7, NXF2, IK, PRRC2C, AACS, MAGEA4, ZFYVE26, ORC1, MED13L, AQR, UNC119B, AARS1, ZBTB39, TAT, ZNF83, MAGEA10, GIGYF2, PARP6, ZNF41, GLI3,
FOCAD, MCM3AP, RNF38, EIF4B, BTAF1, HUWE1, GRB10, ZC3H11A, USP9X, WASF2, PRPF8, MARF1, NONO, SMARCA2, GAN, IGHMBP2, PI4KA, KCNV1, ELMO1, CRKL, ZSCAN32, RFC1, HBS1L, ATG13, FRYL,
PCBP1, PHC1, ZFX, ZFAND5, RREB1, SPECC1L, YTHDC1, SMARCC1, FAF2, CDK2, GPATCH8, BAZ1B, UBR4, DHX16, ARID5B, ZRSR2, R3HDM1, NOL9, TRIM27, NR2C2, CS, UNC13B, SBNO1, REPS2, NXF1,
SRP14, RPL4, IARS1, ZNF571, LCOR, ADAM7, MED12, NBR1, ATF7IP, PROSER1, GSPT1, ZNF235, PPWD1, DDX3X, ALDH5A1, ALG13, LRAT, LARP1, RASA1, ARHGAP25, FAM20B, ZNF304, EPRS1, MORF4L2, PHIP,
ARCN1, UFC1, PABPC1, ZNF10, HSP90B1, PRPF3, FBXL7, ALDH7A1, TADA2A, CKAP5, GNE, FAM193A, RBM4B, MPL, LAMP1, PIEZO2, FCHSD2, PLAG1, HNRNPUL1, CNTLN, XBP1, ZNF142, PHLPP2, NUCLEOLIN, CCNI,
KNTC1, ZSCAN9, APC, CPEB3, SLC16A2, CEP55, MLEC, ZNF529, YLPM1, POLA1, TXLNA, HSPA1L, CCDC93, YBX1, DHX29, TTC3, FOXJ2, PASK, N4BP2L2, ZXDC, MCF2L2, TSC1, SAE1, PPEF2, CNOT4,
ALDH3B2, KIF4A, HMGN1, UBAP2, KLHL3, OGA, ZNF208, HAUS6, ADD2, TUG1, GNRHR, PARP16, DIAPH3, FOXJ3, ZNF671, BAG6, PAIP2B, ZNF204P, TYK2, ABCF1, CRTC3, PLEKHA8P1, ZNF480, CREBBP, GCC1,
OR2B6, AHNAK, ZNF257, WDR6, PPFIA1, IFNA5, MANBA, GAL3ST4, USO1, ZNF682, GOLGA3, MYO9A, PABPC4, TCP1, EIF3L, RPL6, MAML1, CD74, SKIL, RIPOR2, POLDIP3, TNS3, KDM2A, PCYT1B, SEC16A,
SETD1B, SF3B3, ITSN2, TUBG2, ZNF674, IL9, PLK4, MYRIP, ZNF223, SRPRA, PPP1R11, CENPC, ADNP, THAP9, MS4A2, TPTE, FZD5, ATG2B, MGAT4C, DENND4B, NUP214, KLHL18, TSBP1, MTREX, ASXL2,
PRDM4, MCCC2, MYO1D, SMG8, VPS39, PTPN13, OS9, SRPK1, LRRC8B, PDIA6, MTMR3, DCAF17, TRIM24, UBE2Q1, AP1G1, CARD8, KDM3B, SCAPER, TRIM26, EZH1, VENTXP1, ZNF675, ZNF518A, RANBP2, AGO2,
RHOA, MYO5A, SLC7A1, MIEF1, NOTCH2, PSIP1, SETD4, MAGEA11, PNRC1, NUDT13, BANP

Set: BRD-K26863838
